CPC006 A375 24H-qs 11-10.0
Homo sapiens, Enrichr library LINCS L1000 Chem Pert

Set type: genes differentially expressed after treatment with a drug or compound
Resource: https://clue.io/

Up-regulated or higher (73):
RREB1, CD7, MSX1, DCAF11, CBLL1, PCDHB17P, APOE, TM9SF1, DECR2, CALHM2, AOX1, RPA1, DYNLT3, CCND1, AURKA, TANC2, ATP2B1, CCDC144A, DMWD, SASH3, PSG3, KCND3, AFF1, HUNK, AKAP13,
HUS1, NPHS2, WASHC3, BTD, XK, REEP4, NPHS1, ZXDC, ATRX, FZR1, SEC23A, CDC14B, CILP, HACL2, ATAD2, NPAS2, ELOVL6, HFE, TAX1BP1, MOCS2, ITCH, CDH3, FOXC2, CLPP, SPINK2,
ITGB1BP1, PPP1R14B, HMGA2, SERPINB13, CCDC177, ZWINT, YME1L1, IGHM, NPEPL1, CNOT4, PGAM1, BTF3P11, CHAC1, TALDO1, ZXDB, NPY, PKLR, DDB2, TAF6, KLHL26, CCDC30, ITGA4, NR1H2

Down-regulated or lower (39):
AAGAB, BRF2, CTRB2, KCNA6, EDEM2, ATXN10, GPX1, ASGR1, ARPC4, RUVBL1, CPNE6, BCR, BCL6, EID1, PTPA, ARHGAP15, TUBB6, ATXN7L1, PIGB, NPEPL1, ACSBG1, CDK5, POP4, CALML4, BFAR,
DYNLL1, MVB12B, GHRHR, IFRD1, CCDC92, IGF1R, CHRNB1, ATF7IP, LARP4, CCL11, WDR83OS, ADRB3, CD69, COL10A1
